Organism: Mus musculus
Source: Enrichr library HDSigDB Mouse 2021
Set type: gene signatures collected for Huntington's disease research
Resource: https://www.hdinhd.org/

Genes (421):
Ptch1, Clmn, Selenot, Slco4a1, Got1, Timm23, Mapk9, Slc5a3, Ednrb, Ntrk2, Tcf7l2, Plod2, Farsa, Kcnj2, Slc1a3, Rgcc, Bbox1, Dlg1, Azin1, Map1b, Pax6, Picalm, Ugp2, C4b, Mtmr1,
Ahnak, Ktn1, Stom, Ensa, Ube2n, Zc3hav1, Ncald, Inpp4a, Lgr5, Gnb5, Cops8, Tmem176b, Kcnn3, Mfn2, Zfand5, Mef2c, Lyrm9, Lancl1, Tubb2b, Ranbp9, Zbtb18, Srsf3, Tm6sf1, Txndc9, Tubb2a,
Gad1, Sspn, Trim23, Arpc4, Tns3, Nrcam, Rab14, Stmn3, Itpr1, Lhx2, Crh, Rsrp1, Tra2a, Bcl2, Tbl1x, Tax1bp3, Efemp1, Grin2a, Arhgef9, Lgals8, Fbxo9, Gfap, Gas7, Usp9y, Atp6v1a,
Peg10, Cpd, Scamp1, Atp6v1b2, Hivep2, Nr1d2, Mfsd6, Tm9sf4, Itfg1, Ifrd1, Btg1, Calm1, Sort1, Sst, Sez6l2, Sox9, Jmjd6, Ghitm, Prnp, Csrp1, Rab31, Vmp1, Prpf4b, Scn8a, Zfp36l1,
Htr2a, Scg3, Maff, Mknk2, Ap2b1, Pnisr, Heph, Sdc2, Nrn1, Azgp1, Vamp1, Atrnl1, Emp3, Actr1a, Tac1, Ldlrad4, Ptprf, Atp6v1c1, Plcl2, Gdap1, Rgs4, Mbnl2, Psen1, Golga2, Cdh12,
Rap2a, Arhgdia, Dpy19l1, Clk1, Gls, Mapk1, Dlgap1, Adipor2, Dhcr7, Sdc4, Capn2, Pcmt1, Rab6a, Tmem47, Ywhae, Kcnk1, Camkk2, Dld, Lamp2, Atp6v0a1, Dnajb6, Ddit4, Scn2b, Smarca2, Fhl1,
Agt, Atp1a2, Cdc42, Hsp90b1, Ahnak2, Rab13, Dnajb1, Dstn, Rtca, Fermt2, Slc17a7, Ifitm1, Piezo2, Sirt1, Dync1i1, Rab6b, Ralgds, Aldh6a1, Pdlim5, Mdh2, Srp72, Prkar1a, Col9a3, Copa, Calm2,
Efhd1, Sgk1, Myot, Fgf9, Dclk1, Stag2, Taf9b, Cabp1, Fgf2, Gmnn, Flcn, G3bp1, Papolb, Prps1, Pon2, Mag, Syt1, Synj1, Gnb1, Fam107a, Mog, Rgs5, Snrpn, Ahcyl1, Ppm1e,
Safb2, Pcdhga3, Papola, Epb41l3, Emx2, Slc8a1, Ids, Ptp4a1, Cyp26b1, Peg3, Tob1, Syncrip, Mapk8ip1, Rbfox2, Gja1, Clcn4, Nudt4, Mt3, Cxcr4, Pbxip1, Nsg1, G3bp2, Pcdhga5, Hspa1a, Usp9x,
Atp2b2, Cplx2, Fgf12, Pvalb, Tob2, Nfkbia, Pcdhga12, Cirbp, Uqcrc2, Lrpprc, Folh1, Adam23, Ptbp1, Rasgrf1, Nefl, Bcl6, Aqp1, Egr1, Pafah1b1, Bnip3, Cntn1, Prepl, Timm17a, Hacd3, Hspb1,
Tollip, Pcdhga6, Gabarapl1, Gde1, Zbtb20, Itpkb, Nnt, Vdac1, Laptm4b, Dusp6, B3galnt1, Wfs1, Nudt21, Sptbn1, Ptprd, Pgk1, Mlc1, Macroh2a1, Erbin, Cited2, Pgrmc1, Arf1, Spon1, Ascl1, Snap25,
Cct2, Smyd2, Vsnl1, Rhobtb3, Ubxn4, Plscr4, Lrp4, Spock2, Dusp3, Dnm1l, Aplp2, Slc7a11, Srpk2, Jph3, Tmem151b, Arl4c, Ttc3, Pitpna, Sh3glb2, Acly, Il17rb, Mybpc1, Notch2, Nrip3, Slc38a2,
Rbm3, Adgra3, Syn2, Fbxw11, Rab5a, Arl1, Lpl, Tmem230, Cep350, Isca1, Napg, Ywhaz, Tpd52l1, Prune2, Cdr1, Rnf14, Calm3, Tubb3, Kcnab1, Ifitm2, Hspa8, Arhgef4, Gdi2, Pak1, Idh3a,
Prdx6, Pcp4, Map2, Id4, B4galt6, Gem, Snurf, Gmfb, Dlat, Egfr, Ndrg3, Pcdhga10, Nrep, Psap, Actr10, Skp1, Mid1ip1, Chgb, Tnpo1, Ptprn, Sox2, Slc14a1, Dmxl2, Ptprn2, Bag3,
Pcdhga11, Pde4dip, Nrxn1, Actb, Hspa1b, Sash1, Hnrnpa0, Apoe, Otub1, Pltp, Igfbp2, Gabrd, Spcs1, Palld, Yipf5, Dhrs11, Hmgcs1, Aqp4, Ppp1r2, Kifap3, Kcnab2, Myo10, Foxp1, Ackr3, Sucla2,
Zmynd8, Arpp19, Pcsk1, Grsf1, Ak4, Glrb, Bcas2, Dlg3, Tusc3, Slc25a3, Cx3cr1, Atp6ap2, Tmeff1, Map2k4, Chp1, Klc1, Mid1, Baz2b, Cyria, Reep5, Aldh1l1, Cckbr, Ezr, Plpp3, Scarb2,
Rap2b, Nr2e1, Vcan, Slc25a32, Itgb4, Srsf7, Bdh2, Atp6v0d1, Etv1, Gabrg2, Hbs1l, Ephx1, Slc25a46, Etnppl, Nupr1, Fgf14, Cd44, Gucy1b1, Fat1, Tubb4b, Prmt8

Set: HD Grade 2 Markers In Human Frontal Lobe BA4 (HG-U133A) GSE3790
Study: GSE3790
